GSE68156_3_v_5_dextran_mouse
Mus musculus (genes given as human orthologs), Harmonizome dataset RummaGEO Drug Perturbation Signatures

epithelial cells wt strain c57bl/6 vilcre none vs colon tg water strain c57bl/6 vilcre cmvcanrf2 none (RummaGEO, )

Study: GSE68156
Link: https://rummageo.com/term-search?q=GSE68156
Set type: drug perturbation
Association: gene-drug perturbation associations by differential expression of gene following drug perturbation
Measurement: gene expression by RNA-seq

Increased expression (1184):
A4GALT, AARD, ABAT, ABCC2, ABCC4, ABCC9, ABCG5, ABI3BP, ACAP2, ACE, ACE2, ACKR1, ACSL6, ACSM3, ACTA2, ACTC1, ACTG2, ADAM11, ADAM19, ADAM23, ADAM33, ADAMTS15, ADAMTS2, ADAMTS20, ADAMTS8,
ADAMTS9, ADAMTSL1, ADARB1, ADCY5, ADCY7, ADCYAP1R1, ADD2, ADGRA1, ADGRA2, ADGRA3, ADGRB2, ADGRL1, ADH1C, ADRA2C, ADRB3, AFAP1L2, AGGF1, AHNAK, AHNAK2, AJAP1, AK1, AKAP6, AKR1B1, AKT3, ALDH1L1,
ALDH2, ALDH3A1, ALK, ANAPC2, ANGPT1, ANGPTL2, ANGPTL7, ANK1, ANK2, ANKDD1B, ANKRD45, ANO1, ANO5, ANPEP, ANTXR1, ANXA1, ANXA3, ANXA6, AOC3, AOX1, AP3M2, APBA1, APBB1, APLNR, APLP2,
APOBEC2, APOD, APOE, AQP8, ARHGAP10, ARHGAP17, ARHGAP22, ARHGEF17, ARHGEF25, ARHGEF6, ARHGEF9, ARMC9, ARMCX2, ARSJ, ART3, ASB2, ASPHD2, ASTN1, ATP10A, ATP12A, ATP1A3, ATP1B2, ATP2B4, ATP7B, AVPR1B,
AXL, AZIN2, B3GALNT1, B3GNT7, B4GALNT3, B4GALT1, BATF2, BEND6, BEST2, BGLAP, BLCAP, BLVRB, BMERB1, BMP2, BMP6, BMPR1B, BNIP3, BRINP2, C11orf96, C14orf132, C1orf216, C1QA, C1QC, C1QL1, C1QTNF2,
C1QTNF5, C1QTNF7, C1RL, CA14, CA4, CACNA1C, CACNB2, CACNG5, CACNG7, CADM1, CADM3, CALB2, CALD1, CALHM5, CALY, CAMK2G, CAMSAP2, CAP2, CAPN2, CARTPT, CASP14, CASQ2, CAV1, CAV3, CAVIN1,
CAVIN3, CBLN2, CBR3, CCDC136, CCDC8, CCDC88A, CCDC93, CCL19, CCN2, CCN4, CD109, CD248, CD33, CD36, CD86, CD93, CDC42EP3, CDH11, CDH13, CDH19, CDH2, CDH6, CDK14, CEBPD, CELA1,
CELF4, CEND1, CERCAM, CERS1, CERS5, CFL2, CHD5, CHL1, CHODL, CHRDL1, CHRM2, CHRNA3, CHST1, CHST10, CHST12, CHST14, CILP, CKB, CKM, CKMT1B, CLGN, CLIP3, CLIP4, CLMP, CLU,
CLVS1, CMA1, CMTM5, CMYA5, CNN1, CNN2, CNRIP1, CNTN1, CNTN5, CNTN6, COL11A1, COL15A1, COL16A1, COL17A1, COL1A1, COL3A1, COL4A1, COL4A2, COL4A6, COL5A1, COL5A2, COL5A3, COL6A1, COL6A2, COL6A3,
COL8A2, COL9A2, COLQ, COQ10B, CORO6, COX4I2, CPE, CPEB1, CPED1, CPLX1, CPN2, CPNE4, CPNE6, CPQ, CPT1C, CPXM2, CRIP2, CRISPLD2, CRTAC1, CRYAB, CSDC2, CSF1R, CSMD1, CSPG4, CSRP1,
CTSE, CTSK, CTSL, CTXN1, CTXN3, CXCL12, CYP2F1, CYP4V2, CYP7B1, CYS1, DAB2, DACT1, DACT3, DAPP1, DBH, DBN1, DCHS1, DCN, DCP1B, DDC, DDIT4L, DDR2, DES, DGKB, DIRAS1,
DIRAS2, DKK3, DLC1, DLG4, DLGAP2, DLL1, DMPK, DMTF1, DNAJB5, DNM1, DOC2B, DPP6, DPYSL4, DRAXIN, DRC2, DTHD1, DTNA, DUSP26, EBF4, ECM1, EDA, EDIL3, EDNRA, EEF1A2, EEF2K,
EEIG2, EFEMP2, EFNA5, EHBP1L1, EHD2, EIF1B, ELAVL3, ELMOD1, ELOVL4, EMID1, EMILIN1, EML1, EMP3, ENAH, ENDOU, ENO2, ENO3, ENPP2, EPDR1, EPHA8, EPHB6, ERLN, ESD, EVC2, EVX2,
EXOC8, EXOSC6, EYA1, FABP3, FADS2, FAM124A, FAM131B, FAM13C, FAM163A, FAM171B, FAM180A, FAM20C, FAM78B, FAM8A1, FAT3, FAT4, FAXC, FBLN1, FBN1, FBXL7, FBXO2, FBXO27, FBXO32, FBXO41, FERMT2,
FEZ1, FGF10, FGF13, FGF7, FGFR1, FHL1, FHOD3, FIBIN, FILIP1, FKBP10, FKBP1B, FLNA, FLNC, FLOT2, FLRT1, FMO1, FMO2, FMO4, FN1, FNBP1, FOLR2, FOXD3, FOXF1, FOXF2, FOXP2,
FOXQ1, FREM2, FRG1, FRMD6, FRZB, FSTL1, FSTL5, FXYD1, FXYD4, FXYD5, FXYD6, FXYD7, GABRB3, GABRG2, GALNT16, GALNT17, GAP43, GAS1, GAS2L2, GASK1B, GCK, GCLC, GCLM, GDF10, GDF3,
GFRA1, GFRA2, GFRA4, GGH, GGTA1, GJA1, GJB3, GJB4, GJB5, GJD3, GLI2, GLI3, GLIPR1, GLP2R, GM2A, GNAO1, GNB4, GNG2, GNG4, GNG8, GPC1, GPC4, GPM6B, GPR137B, GPR149,
GPR161, GPR176, GPR22, GPR37L1, GPR83, GPX8, GRB10, GRB14, GREM1, GREM2, GRIA1, GRIA4, GRIK1, GRIK3, GRM7, GRP, GSN, HACD3, HAND1, HAND2, HDGFL3, HEBP1, HEXB, HEY2, HHATL,
HHIP, HIC1, HIF1A, HIP1, HLA-DOA, HLA-DQA1, HLF, HLX, HMCN1, HOXA13, HOXB13, HOXD10, HOXD11, HOXD12, HOXD13, HS3ST2, HSPA12A, HSPA2, HSPB1, HSPB2, HSPB6, HSPB7, HSPB8, HTR3A, HTR3B,
HTR7, HTRA1, HYCC1, ICOSLG, ID1, ID4, IFT57, IGFBP2, IGFBP4, IGFBP7, IGIP, IGLON5, IGSF21, IL13RA2, IL18, IL1RN, IL34, IL36G, IL6ST, INA, INKA2, INSL5, INSYN1, IPPK, IQSEC3,
IRAG1, IRAG2, IRS1, ISLR, ISM1, ITGA1, ITGA5, ITGA8, ITGA9, ITGB3, ITIH2, ITIH5, ITM2A, ITPKB, ITPRIPL2, JAKMIP3, JAM2, JAM3, JCAD, JPH1, JPH2, JPH4, KANK2, KCNA2, KCNA5,
KCNA6, KCNB1, KCNC2, KCND2, KCND3, KCNF1, KCNG1, KCNG4, KCNIP1, KCNJ10, KCNJ12, KCNJ5, KCNJ8, KCNK13, KCNK3, KCNK9, KCNMB1, KCNN2, KCNQ3, KCNQ4, KCNQ5, KCNS3, KCNT2, KDM1B, KIAA1614,
KIF1A, KIF5A, KIF5C, KIRREL1, KLB, KLHL23, KLHL29, KLHL30, KLHL38, KLHL42, KLK15, KRT17, KRT5, KRT78, LAMA1, LAMA2, LAMA3, LAMA5, LAMB1, LAMC1, LGALS1, LGI2, LGI4, LGR4, LHX6,
LIFR, LIMS2, LIX1, LIX1L, LMOD1, LOC728392, LOC728743, LONRF2, LOXL1, LPAR1, LPCAT1, LPP, LRCH2, LRRC3, LRRC4B, LRRC4C, LRRK2, LRRN1, LRRN2, LSAMP, LSP1, LTBP1, LUM, LY86, MAB21L2,
MAGEE1, MAMDC2, MAOB, MAP1A, MAP1B, MAP6, MAP7D1, MAP7D2, MAP7D3, MAPK10, MAPK8IP1, MAPK8IP2, MARVELD1, MATN2, MAX, MCAM, MCL1, MEF2C, MEIS1, MEIS2, MFAP4, MGAT4A, MGP, MINAR1, MINAR2,
MMD2, MME, MMP17, MMP19, MN1, MNMIP1, MOXD1, MPDZ, MPPED2, MR1, MRC1, MRC2, MRGPRF, MRPS6, MS4A14, MSN, MSRB3, MTAP, MTARC2, MTNR1B, MTSS2, MTURN, MUSK, MUSTN1, MXRA7,
MXRA8, MYCBP2, MYH10, MYH11, MYH2, MYL1, MYL6, MYL9, MYLK, MYO18B, MYOCD, MYOF, MYOM1, MYPN, MYT1L, NAAA, NALCN, NALF1, NAP1L5, NBL1, NCAM1, NCS1, NDN, NDRG2, NDRG4,
NEFL, NEFM, NELL1, NELL2, NES, NEU3, NEXN, NFATC4, NGB, NGF, NGFR, NIBAN1, NID1, NIPAL4, NKAIN2, NKD1, NKD2, NKX2-3, NKX3-2, NLGN1, NMU, NMUR2, NOG, NOL6, NOS1,
NOTCH2, NOXRED1, NPC2, NPR2, NPY, NPY1R, NPY4R, NRG3, NRSN1, NRSN2, NSG2, NT5C3A, NT5E, NTN3, NTSR1, NUMBL, NXPE4, NXPH3, NYNRIN, OGN, OLFM1, OLFM2, OLFML2A, OLFML2B, OLFML3,
OMG, OPRK1, OPRL1, OPTC, OTOGL, OTOR, OTULINL, OXSR1, P2RX5, P2RY12, P2RY13, P2RY14, P2RY6, P3H2, PABPC1L2B, PAK3, PALLD, PALM, PALM2AKAP2, PAMR1, PANX2, PAPPA2, PARM1, PARP3, PBX3,
PBXIP1, PCBP3, PCDH7, PCDH9, PCDHAC2, PCOLCE, PCP4, PCP4L1, PCSK2, PDE1A, PDE5A, PDE7A, PDE7B, PDGFD, PDLIM3, PDLIM4, PDLIM7, PDZK1IP1, PEG10, PENK, PF4, PFN2, PGBD5, PGK1, PGM5,
PHACTR1, PHACTR3, PHF23, PHF24, PHLDA3, PHLPP2, PHOX2B, PIANP, PID1, PIK3R3, PIP4K2A, PIRT, PITX1, PLA1A, PLA2G2E, PLA2G4F, PLA2G7, PLAAT1, PLAU, PLBD1, PLCE1, PLEKHB1, PLEKHO1, PLEKHO2, PLIN2,
PLIN4, PLN, PLOD2, PLPP3, PLPPR5, PLTP, PLVAP, PLXDC1, PNCK, PODN, POFUT3, POPDC1, POPDC2, POPDC3, POSTN, PPA1, PPM1E, PPP1R12A, PPP1R12B, PPP1R12C, PPP1R14A, PPP1R18, PPP1R3B, PPP1R3C, PPP2R2C,
PPY, PRDM6, PRDX5, PRICKLE2, PRIMA1, PRKACB, PRKAR1B, PRKCB, PRKG1, PRMT8, PROS1, PRPH, PRR33, PRRG3, PRRT3, PRRX2, PRUNE2, PSD, PTCHD1, PTGIR, PTGIS, PTGS1, PTH1R, PTN, PTPN13,
PTPRN, PTPRZ1, PYGM, PYY, QKI, RAB11FIP5, RAB31, RAB32, RAB34, RAB39B, RAB3B, RAB6B, RASGEF1C, RASGRP2, RASL10B, RASSF2, RASSF8, RAVER2, RBFOX1, RBFOX3, RBM24, RBP2, RBPMS, RBPMS2, RCN3,
RCSD1, RDH16, RDX, REEP1, REEP2, REPIN1, RERG, REXO2, RGL1, RGMA, RGS10, RGS2, RGS4, RGS5, RGS6, RGS7BP, RHBDL2, RHOJ, RILPL1, RIMS1, RIMS3, RIMS4, RIT2, RNF112, RNF207,
ROBO2, RPH3A, RRAD, RRAS, RSPO3, RSU1, RTN1, RUSC2, RXRG, RYBP, RYR2, RYR3, S100A14, S100A16, S100A4, S100B, S1PR3, SACS, SAMD4A, SAMHD1, SATB1, SCG2, SCG3, SCIMP, SCN2A,
SCN7A, SCN9A, SCOC, SCRN1, SCUBE2, SDC3, SDK1, SEMA3A, SERINC5, SERPINA9, SERPINE2, SERPINH1, SEZ6, SFMBT2, SFRP1, SFRP2, SFRP5, SFXN3, SGCA, SGCB, SGCD, SGCE, SH3BGR, SH3RF3, SHISA4,
SHISAL1, SLC10A4, SLC12A6, SLC15A1, SLC16A12, SLC18A3, SLC20A1, SLC24A2, SLC24A3, SLC25A4, SLC26A2, SLC26A3, SLC28A3, SLC2A12, SLC2A4, SLC35F1, SLC46A1, SLC4A3, SLC5A3, SLC5A6, SLC5A7, SLC6A15, SLC6A17, SLC6A4, SLC6A8,
SLC7A14, SLC7A8, SLC8A2, SLC8A3, SLC8B1, SLCO3A1, SLITRK1, SLITRK3, SLITRK5, SLITRK6, SLMAP, SMIM30, SMTN, SNAI2, SNAP25, SNAP91, SNCA, SNCG, SNTG2, SNX25, SOCS5, SOD3, SORBS1, SORCS1, SOSTDC1,
SOWAHC, SOX10, SPARC, SPARCL1, SPEG, SPHKAP, SPINK1, SPOCK1, SPOCK2, SPOCK3, SPRN, SRD5A2, SRPX, SRRM4, SSC5D, SSPN, ST3GAL2, ST6GALNAC5, ST8SIA5, STAB2, STAC, STARD9, STBD1, STK32C, STMN2,
STMN3, STMN4, STOM, STUM, STX2, SULF1, SUN2, SUSD2, SUSD5, SV2A, SV2B, SVIL, SVOP, SYCN, SYDE1, SYN1, SYN2, SYNDIG1, SYNE1, SYNGR3, SYNM, SYNPO2, SYNPR, SYT1, SYT11,
SYT13, SYT4, SYT8, TACC2, TACR1, TACR2, TAFA5, TAGAP, TAGLN, TAGLN3, TBC1D2B, TBXA2R, TCEAL3, TCEAL5, TCF21, TCF7L1, TENM2, TENM3, TENT5B, TENT5C, TGFB1I1, TGFBR3, TGM3, THBS2, THBS3,
THBS4, THNSL2, THRSP, TIMP2, TIMP4, TLE4, TLR7, TLR9, TM4SF1, TM4SF20, TMCC2, TMEFF1, TMEM119, TMEM158, TMEM168, TMEM200C, TMEM204, TMEM252, TMEM271, TMEM37, TMEM47, TMEM59L, TMEM64, TMEM8B, TMOD1,
TMPRSS5, TNC, TNFSF12, TNNI1, TNNI2, TNNT2, TNNT3, TNS1, TNS2, TOGARAM2, TPM1, TPM2, TPPP3, TRH, TRIL, TRNP1, TRO, TRPC4, TRPC6, TRPS1, TRPV1, TRPV2, TRPV3, TRPV6, TSPAN11,
TSPAN2, TSPAN4, TSPAN7, TSPAN9, TSPYL4, TTC12, TTC28, TTC9B, TTR, TUBA1A, TUBB3, TUBB4A, TUBB6, TUBGCP4, TWIST1, TWIST2, UCHL1, UNC119, UPP1, USP13, VAT1L, VCL, VGLL3, VIP, VSIG1,
VSIR, VSNL1, VSTM4, VSTM5, VTCN1, VWA1, WASF1, WASF3, WFDC1, WFDC2, WNT4, WNT8B, WSCD2, WWTR1, XKR9, YBX2, YPEL4, ZBTB47, ZCCHC12, ZCCHC18, ZCCHC24, ZEB1, ZFHX4, ZFP37, ZFPM2,
ZNF322, ZNF365, ZNF366, ZNF436, ZNF536, ZNF583, ZNF618, ZNF775, ZNF804A

Decreased expression (1126):
CD24, TCOF1, FKBP2, TIAM1, SYT7, HNRNPL, GCG, SEC61G, ARMCX6, PCNX1, SIDT1, CLPS, FOXM1, FCGBP, TOP2A, TOPBP1, EGF, BMX, MFSD6L, SGSM3, CHTF18, MLXIPL, RASGRF2, CENPU, KRT23,
SLC10A7, SPDEF, PCSK7, SLC39A14, EIF2AK4, MCM5, LMNB1, C11orf24, KMT5C, IP6K2, FAH, SLC29A4, SSR3, SSR2, PDE2A, PALS2, CDK2, HOXB7, ACSS1, DEPP1, EGR1, PGCKA1, SLC1A5, STARD3NL, AP4M1,
PLET1, PIGO, HOXB3, B3GNT6, EPB41, NUDT14, FOS, FASN, SPATS2, NBEA, FGFRL1, RNF26, HPD, LSS, SEC31A, HERPUD1, DTL, CARS2, ANLN, GPR20, ATP6AP2, LMAN1, KIAA1958, HOXB4, SLC35A1,
DDX21, TBC1D16, KCTD14, KIF15, ALOX5, KIRREL3, IMPDH1, CIB3, SLC16A7, SMIM33, GALNT7, XBP1, PLA2G12A, HTRA2, RPN1, RETNLB, MKI67, TEX9, FCSK, ALDH1B1, BEND7, IQCN, EPHB2, DNAJC10, TLE2,
TXNDC11, HYOU1, VIPR2, SOAT2, ACSF2, SMIM36, PRKCSH, NBAS, ANXA13, ATP6V0A4, SCYL1, DUSP8, APOH, FNDC5, NRN1, KIF18B, FHL2, IRX4, MALRD1, TIMM17B, FAR2, PCDH17, DAB1, RAPGEF3, GUCA2B,
MPP3, FANCA, ADAMTS17, COPE, REC8, NFIL3, ZWILCH, PIK3R5, ASXL3, A4GNT, ADRA2A, JUN, PKMYT1, BIRC5, IRF8, IER3, RUNX1, ZNF462, RSAD1, GPSM2, PYCR1, RNF8, CLDN9, HMGCS2, FBP1,
PRKG2, CLIP2, DDX43, ZFAND2A, CDCA3, REEP5, TONSL, DMGDH, HBEGF, CHRNB4, KCNH3, ARHGAP39, RAPGEF5, NOS2, MBD6, WDFY1, GP9, WDR62, ANO9, HILPDA, FKBP11, RABEP1, UBAP2, NISCH, IRAK3,
CCK, TAF9, UGGT1, OSTN, PIBF1, UNC79, URAD, DMRTA1, CA12, GTF3C2, LPGAT1, PDIA5, C1GALT1C1, MGAM, LARP1, ATXN7L1, DUSP1, ALG6, UNC5A, HCFC1, SHISA7, AMIGO3, NKPD1, CHKB, ITPRIP,
GORAB, BAIAP2L2, NR6A1, SLC25A25, LENG8, ZP1, SLC5A9, B3GNT9, ISX, SLC6A6, SELENOS, BAG1, SCIN, ASB4, TOM1L2, SMIM3, MIA3, PRKRIP1, LGALS2, MYDGF, NOD2, ATXN2L, TTYH1, CSRNP1, TXNDC5,
KRT7, STIM2, CCDC142, SLC16A2, H1-10, SACK1F, NCAPD3, ADGRF3, AMHR2, MUC20, NCAPD2, CHPF, MYO3A, SEC11C, GRAMD2B, KCNK6, CDK18, NTMT1, NIPAL2, COG3, MED13L, SLCO4A1, SPTSSB, FFAR2, ZNF408,
C12orf56, CDCP1, CEP70, SNX20, GOLPH3, FGD1, ADAMTS16, MSI1, TMEM65, APEH, NR4A2, MANF, TNFSF13, TBC1D4, CYP51A1, HIP1R, CPOX, DACH1, MCM7, P2RX4, RHBDL3, NOX1, PARD3, PDIA3, ZFP36,
CLCA1, MANSC1, HEPACAM2, SRL, MYOT, TACC3, ARFIP2, GABRE, SERP1, TMEM210, MUC2, IGDCC4, ROS1, RPN2, EGR4, NARS1, FAM221A, INCENP, POLQ, GOLGA5, SAXO6, RRBP1, SLC38A9, TCF12, NECTIN1,
HOXB6, SH3BGRL2, GALK2, RALGAPA2, KLF11, PREB, ZCCHC2, ZNF184, RAB3D, DNAJC3, VSIG2, GMPPB, TPSG1, SLC7A5, TICRR, IQGAP3, PTPRD, RHBDF1, APBB1IP, CLSTN1, FAM117B, TAMALIN, MED24, PEX5L, SEC24A,
TOB1, RBP4, TECPR1, TEDC1, HSPD1, SFXN2, SERINC3, SPMIP8, SRPRB, PMF1, VPS13B, CASP6, MTHFD2, MYRFL, MON1A, HOXA2, ALPI, TMPO, CD44, COPZ2, PCDHGC3, RASA4, MCM10, NSD2, MARS1,
EP400, CCDC167, TCIM, PIMREG, SLC9D1, EXPH5, ZYX, GALNT12, AARS1, RASSF10, ESPL1, VAMP2, MS4A18, GCC2, MTMR12, DDX11, CEP131, STK32A, CARS1, WNK4, REXO1, AVIL, CBS, DOCK1, RHBDF2,
PRKCA, SLC39A11, SLC25A35, PDIA4, IGF2R, NCOA7, C3orf52, SPC24, FAM185A, CLUH, KHSRP, ST7, ASPH, PPP1R9A, CDC20, GPR180, ACVR1C, MBP, CRAMP1, PSTPIP2, LGALS9, SLC6A9, NOXA1, IGF2BP2, INPP1,
SLC25A48, SETD1A, BCL9, NIPAL1, IL20RB, SLC17A9, SASS6, GALE, MLPH, PHLDA1, SIAH2, GALNT6, TMEM263, CPSF1, RNASE4, MYBL2, MELK, FZD3, PLA2G4D, GNG11, RPL3, GARIN4, BHMT2, INSIG1, KIT,
EEPD1, KCTD3, GALNTL6, POU2F3, IBTK, RASD1, TFAM, ORAI2, ADNP, STARD10, TLCD3A, WTIP, SV2C, XRCC1, SAMD12, SHANK2, NFXL1, GJB2, GREB1L, DENND3, ADH4, ALDH1L2, RASSF4, FUT2, PTPN18,
FYB2, SLC7A1, STRA8, ZNF667, IFT20, NPFFR1, DLGAP5, FSTL4, SEC61A1, DUOX2, HSD17B13, SYVN1, MIGA1, ZC3H12A, TM9SF1, DAZAP1, GALNT5, TANC2, SEC24D, ABHD17B, SMIM14, FDPS, TOX3, MYO1B, LRRC59,
MED12, CDX2, CDK5RAP3, ALG9, PDIA6, NEK6, ARL15, COG6, TNFSF15, NCAPH, ARHGEF19, ARHGAP20, HDLBP, SPTA1, PPP1R13B, PCLAF, CIC, TSPAN6, IRS2, RTKN, MRS2, ASNS, PRLR, PCSK5, NUP210,
SCCPDH, ANKLE1, SHCBP1, LCORL, ACACB, GCNT4, TGIF1, BOC, SND1, TMED6, HIC2, KLHDC8A, DCDC2, GRPR, NTRK2, GALNT3, VLDLR, PCK1, ST18, PRSS16, RHOBTB3, LOC124904660, ABCC8, LYPD6B, UAP1,
CDC25A, SESN3, OXCT1, CDCA8, GRK2, WDR90, FABP1, ETV5, LRRC8B, CAPN9, IRF2BP2, SLC43A1, TXLNA, ERGIC1, ITLN1, POMT2, WEE2, PITX2, CSN2, FAAH, TEKTIP1, WSB1, HGFAC, TMEM44, RNF150,
SMIM38, COL8A1, SMARCA4, PRLH, AQP4, TCEA3, COG1, TMEM266, PTPRT, ITPRID1, PRR11, FER1L6, TRAF1, EIF2B1, PROC, ITGA2, TRPT1, SLC35E1, PSRC1, PCK2, RNF125, OSBPL7, CPNE8, NUDCD1, OTC,
USP43, RAP1GAP, ARHGEF39, MUC5AC, CKAP4, PRKCG, PPP1R15A, CNTROB, SHH, TPD52L1, MTHFD1, GRPEL2, DCLK1, SPSB4, CRELD2, FOXP4, FHDC1, ZYG11A, ZNF750, SYT10, ST6GALNAC2, MCF2L, SRRM1, COPG1, PI4K2B,
PGM3, PLK1, DNMT1, BUB1B, SLC12A2, SPAG5, POMT1, CA8, THRAP3, C1GALT1, ARHGEF28, STT3A, ZW10, KIF22, SEC23B, RAB27B, EPHX4, CPEB2, SIL1, GREB1, ECE1, TEKT1, HSF1, SRPRA, CREB3L4,
SF1, BET1, FAT2, PDE8B, DENND2D, ORC1, SLC36A4, SGMS2, DNAJC22, HSD17B14, PLA2G4C, NTN4, KCNQ1, DBF4, ARL14, EIF2AK3, GMDS, RTN4R, BTG2, TIPE1, RPA2, ERN2, UPRT, SYTL2, RGS22,
DRD3, ATP2A3, DHRS9, SLC38A10, COG2, COPB2, TMED2, OR10Z1, NEXMIF, LRAT, SURF4, POLE, HIPK2, FOXA3, PCYOX1L, PIM1, KIF12, CHN2, ARHGAP11A, RRH, TMED9, FOXE3, ARHGEF38, ACAA1, ST3GAL3,
KIF24, HIRIP3, POLA2, ATP8B1, CPVL, VAV3, CNTRL, ZBTB10, TPD52, CCDC149, CKAP2L, R3HDM1, NHERF2, TCEAL9, SIGIRR, FLRT3, PIWIL4, TFF2, MMP28, USP33, RAB37, BCAT2, HAPLN4, RAB15, MKNK2,
C6orf141, CRACR2B, TINAGL1, SLC22A15, MCTP1, PIWIL2, FBXO17, CLPTM1L, PTPRN2, WNK2, GXYLT1, ARL4A, SOCS2, KIF11, NLRC4, CFAP206, BRD8, SLC39A8, SDF2L1, GRAP2, FGF12, ATP13A1, POU1F1, CTNNBIP1, SLC9A5,
RAB4A-AS1, STX17, TPX2, IKBKE, CELSR1, TESC, NUDT22, ODF2L, FEN1, CIT, CMTM8, RCC1L, AIFM3, GLP1R, USP26, MARCHF7, EPG5, LRRC66, TMED5, H6PD, SLC39A7, RAMP1, APOA4, VARS1, ECHDC2,
FABP2, GORASP2, YRDC, CEP152, LIG1, ENGASE, SH2D7, ABCA12, PICK1, HMGCR, SETBP1, E2F8, SOX6, SLC7A6, ANKS6, CCNB1, AGR3, CHRNA1, HSPA5, GSDME, GOLM2, ADAM7, CHRM1, PDE1C, CDK6,
ARAF, RPS27A, CHAF1A, ETS2, NCMAP, PIPOX, SPRY1, C1QTNF6, CREB3L1, FAM114A1, NR2E3, ELAPOR1, PUS1, SP5, MUC6, ITPR2, KCNAB2, MAD1L1, EPN3, AUTS2, CHST4, LRATD2, TBC1D30, SHROOM1, SIX4,
CDCA5, B4GALNT2, HASPIN, RNASE12, RAB43, ARHGAP24, TMEM97, FXYD3, NUCB2, DNA2, PLEKHG5, HOXB8, INTS1, SYTL4, RGS13, IPO8, TMEM183A, MOGS, SH2D6, SYPL1, GTSE1, EPHA2, ALDH18A1, TBL3, FAM174B,
SUOX, DNAJB11, PGBDF, NKAIN1, CCDC134, CENPA, HOMER2, SEL1L3, XPOT, PALMD, CCNA1, TMED3, KIF20A, STX5, KDELR3, PIM3, HOXD1, CLCA2, SLC50A1, IL4R, ABCB9, SLC12A8, CGREF1, RGS17, PCYT2,
TMEM181, CDK1, PTBP1, KLF6, OLFM4, NXNL2, USP3, SPINK4, PRSS8, KRTCAP2, CFTR, NPDC1, STIL, CAMK1D, E2F2, LANCL3, ZRANB3, SLC7A4, RAD54L, LZTS3, FMN2, B4GALT4, MFSD2A, AREL1, STARD4,
BACE2, PLEKHS1, HMGB2, RBM33, GCNT3, HOXD4, PRC1, RNF39, MAP3K15, VPS33B, CDC42EP1, HNRNPA3, VEGFB, MKS1, RRM2, IQCE, NEK2, ANG, KDELR2, GUK1, CAMSAP3, KDM6B, ODC1, ZNF25, ACTA1,
DDB1, PLCB2, PASK, PSAT1, TBC1D1, RACGAP1, SRPK1, CDO1, ACSF3, QSOX1, MUC3A, LPCAT2, LRP5, POU2AF2, TULP1, PLAAT5, DIXDC1, SYBU, BTN1A1, ERICH5, EIF4G3, ATF3, UCK2, B3GALT2, NUPR1,
DENND11, CRACR2A, MT3, PDSS1, EEF1AKMT3, CTXND1, EYA2, MUC4, TSPAN13, SH3BP4, ADGRG1, KCND1, HSD17B7, CYRIA, SLC1A4, SEMA3B, INSRR, SLC2A10, CITED4, GZMB, PRODH, TRIM14, CDC25C, STYX, PRRT1B,
MX1, WARS1, SIK2, UNC45A, OSR2, GRHL1, EDEM3, PRRC1, PLAAT3, LDLR, MCM3, SSR4, SLC66A2, ECT2, GOLIM4, ANO7, DKKL1, ZNF703, ADGRG2, CRLF1, SGSM1, SEC16A, SLC4A7, CPA2, PLA2G2A,
PTP4A1, TRIQK, HMMR, CCNA2, POLD2, TROAP, AREG, SRRM2, APPL2, TTC39A, CCNO, RPH3AL, FOSL1, BCAN, GCN1, RABL6, LGALS12, UBE2C, KNTC1, TRABD, XYLB, HOMER1, CBFA2T3, GNAT2, TMSB10,
TTYH3, MYRIP, PPIF, PARD6B, TMEM214, SLC35G2, KATNIP, PMM2, TK1, AGBL2, FRMD4B, GRIP1, BBC3, LIF, RDH11, FUT1, PCSK9, XKR5, UBA5, SLC23A3, KCNH8, TRAIP, B4GALNT4, CBX4, TMEM191C,
CHRM3, DSN1, BTBD18, ATF4, IFNG, FZD9, C5, YIPF3, GALNT10, NREP, NKTR, PHGDH, FZD10, SNX7, AKAP19, TRPM5, SRGAP3, PAIP2B, DLG5, DUS1L, LARGE2, HES7, C2CD4C, ELMO1, AGR2,
PDE11A, NHS, CACFD1, ZMAT4, ARNT2, KIF4A, GFUS, CCN3, PAXIP1, EFNA4, ANKFN1, HOXB5, SLC17A2, BNIP1, ST3GAL1, TMF1, MGAT4C, CALR, PMVK, LRRC8D, SLC16A8, UNG, SLC25A40, GSTZ1, MMP7,
DHPS, FAM13A, GADD45G, KCNK1, MCM6, TM7SF2, SAMD5, ASPG, ARFGAP1, SPATA46, CXXC5, HCK, IER2, SLC27A1, SLC13A1, ADAM18, TBC1D22B, YPEL2, PIDD1, LPO, BHLHA15, POLD1, SLC16A6, NDC1, SLC27A2,
HOXB9, PCSK1, LPIN1, PROM1, CERS6, CENPI, SWAP70, B3GAT2, DDAH1, GANAB, SOX4, GYS2, FAM3B, VMP1, SHF, DRD4, CLDN15, WHRN, AGBL5, MNT, KRT18, RUSF1, B4GALNT1, TARS1, AQP1,
P4HB
